Organism: Homo sapiens
Source: Harmonizome dataset CMAP Signatures of Differentially Expressed Genes for Small Molecules
Set type: small molecule perturbation
Association: gene-small molecule associations by differential expression of gene following small molecule perturbation
Measurement: gene expression by microarray

Increased expression (99):
ZNF174, DVL2, SNTB2, GPM6A, RPLP2, GON4L, TUBGCP2, LARGE1, MAPK8, LTC4S, KMT5A, SFI1, KCNJ5, FKBP10, CEP68, FGL1, SLC9A5, MAPK8IP2, IGFBP2, PDCD2, TAPBP, FOXG1, B4GALT6, SAPCD1, STBD1,
ZC3HAV1, LMOD1, GRK6, ARID3A, SLC29A2, ANKRD2, RB1, MTMR12, PARM1, BAZ2A, MXRA8, SCAPER, TBC1D1, IFI44, DNAH17, TLE2, TRABD, MXD3, VWA1, CDK9, CSPG5, EPHB3, CDH19, ZER1, CBX8,
PECAM1, PHKG2, ABCB9, ZNF75D, POFUT1, HUS1, ZNF778, UBQLN4, ARRB2, SEMA3B, PRKCQ, MINK1, MFAP3L, PRB1, ADCY9, ERN2, VGF, SLC12A4, PPP1R3D, CNTNAP2, PDLIM7, APOLD1, ACVR1B, CDC42, PLCD1,
RPS3A, MMP14, ZNF839, CRYBG2, CCNP, CIB2, PHLDA3, UAP1L1, SLC31A2, HDAC11, PWAR5, INPP5J, ATP9A, PLEKHA6, FAM234B, NF1, AKAP7, PPIL2, CA5BP1, REST, IRAK4, CADPS2, LPCAT4, ARHGAP24

Decreased expression (97):
- CPEB1 (cytoplasmic polyadenylation element binding protein 1)
- ANKZF1 (ankyrin repeat and zinc finger peptidyl tRNA hydrolase 1)
- DDN (dendrin)
- KRT6A (keratin 6A)
- BIRC3 (baculoviral IAP repeat containing 3)
- HCFC2 (host cell factor C2)
- PGAP6 (post-GPI attachment to proteins 6)
- SPSB1 (splA/ryanodine receptor domain and SOCS box containing 1)
- DRAM1 (DNA damage regulated autophagy modulator 1)
- HOXA6 (homeobox A6)
- MAPK12 (mitogen-activated protein kinase 12)
- TRIM21 (tripartite motif containing 21)
- CEMIP2 (cell migration inducing hyaluronidase 2)
- JHY (junctional cadherin complex regulator)
- FUZ (fuzzy planar cell polarity protein)
- RGCC (regulator of cell cycle)
- OR7E156P (olfactory receptor family 7 subfamily E member 156 pseudogene)
- LPAR6 (lysophosphatidic acid receptor 6)
- UEVLD (UEV and lactate/malate dehyrogenase domains)
- TMC5 (transmembrane channel like 5)
- PRRG4 (proline rich and Gla domain 4)
- GJC1 (gap junction protein gamma 1)
- CCDC106 (coiled-coil domain containing 106)
- LRP5L (LDL receptor related protein 5 like (pseudogene))
- SLC19A2 (solute carrier family 19 member 2)
- DDIT3 (DNA damage inducible transcript 3)
- MEIS1 (Meis homeobox 1)
- MYOZ3 (myozenin 3)
- USP19 (ubiquitin specific peptidase 19)
- DNAJC12 (DnaJ heat shock protein family (Hsp40) member C12)
- C1QTNF1 (C1q and TNF related 1)
- TMEM209 (transmembrane protein 209)
- GTPBP2 (GTP binding protein 2)
- KCTD20 (potassium channel tetramerization domain containing 20)
- ARMCX4 (armadillo repeat containing X-linked 4)
- DHX8 (DEAH-box helicase 8)
- IRF1 (interferon regulatory factor 1)
- ATP13A2 (ATPase cation transporting 13A2)
- POMT2 (protein O-mannosyltransferase 2)
- ITPKC (inositol-trisphosphate 3-kinase C)
- NHEJ1 (non-homologous end joining factor 1)
- SLC1A3 (solute carrier family 1 member 3)
- ACADS (acyl-CoA dehydrogenase short chain)
- GPRASP3 (G protein-coupled receptor associated sorting protein family member 3)
- PPP4R3B (protein phosphatase 4 regulatory subunit 3B)
- ERF (ETS2 repressor factor)
- POLR3D (RNA polymerase III subunit D)
- ALKBH4 (alkB homolog 4, lysine demethylase)
- DCAF17 (DDB1 and CUL4 associated factor 17)
- NR1H3 (nuclear receptor subfamily 1 group H member 3)
- XAB2 (XPA binding protein 2)
- DCLRE1B (DNA cross-link repair 1B)
- HS1BP3 (HCLS1 binding protein 3)
- ZNF571 (zinc finger protein 571)
- RAB3IL1 (RAB3A interacting protein like 1)
- C21orf91 (chromosome 21 open reading frame 91)
- FBXL7 (F-box and leucine rich repeat protein 7)
- SUGCT (succinyl-CoA:glutarate-CoA transferase)
- NRSN2 (neurensin 2)
- TOP6BL (TOP6B like initiator of meiotic double strand breaks)
- RIBC2 (RIB43A domain with coiled-coils 2)
- PDE12 (phosphodiesterase 12)
- IFIT2 (interferon induced protein with tetratricopeptide repeats 2)
- PIGL (phosphatidylinositol glycan anchor biosynthesis class L)
- MRM1 (mitochondrial rRNA methyltransferase 1)
- KRI1 (KRI1 homolog)
- GSTT1 (glutathione S-transferase theta 1)
- LZTR1 (leucine zipper like post translational regulator 1)
- RPAP2 (RNA polymerase II associated protein 2)
- EGF (epidermal growth factor)
- SLC46A3 (solute carrier family 46 member 3)
- PLEKHM2 (pleckstrin homology and RUN domain containing M2)
- LNPEP (leucyl and cystinyl aminopeptidase)
- DCAF4 (DDB1 and CUL4 associated factor 4)
- MAD1L1 (mitotic arrest deficient 1 like 1)
- SCML2 (Scm polycomb group protein like 2)
- TDRD7 (tudor domain containing 7)
- CFD (complement factor D)
- RNF126P1 (ring finger protein 126 pseudogene 1)
- B3GNT2 (UDP-GlcNAc:betaGal beta-1,3-N-acetylglucosaminyltransferase 2)
- ENTPD5 (ectonucleoside triphosphate diphosphohydrolase 5)
- LRFN4 (leucine rich repeat and fibronectin type III domain containing 4)
- TIGD6 (tigger transposable element derived 6)
- CTC1 (CST telomere replication complex component 1)
- SGTA (small glutamine rich tetratricopeptide repeat co-chaperone alpha)
- OLFML2A (olfactomedin like 2A)
- DHX35 (DEAH-box helicase 35)
- S100A3 (S100 calcium binding protein A3)
- DHRS11 (dehydrogenase/reductase 11)
- HYAL3 (hyaluronidase 3)
- TESK2 (testis associated actin remodelling kinase 2)
- SNTA1 (syntrophin alpha 1)
- HOXC5 (homeobox C5)
- TSPAN15 (tetraspanin 15)
- ZNF768 (zinc finger protein 768)
- WNT7A (Wnt family member 7A)
- STAG3 (STAG3 cohesin complex component)

Gene list: sulfacetamide-6349
